Organism: Homo sapiens
Source: Enrichr library LINCS L1000 Chem Pert
Set type: genes differentially expressed after treatment with a drug or compound
Resource: https://clue.io/

Up-regulated or higher (51):
ADGRG2, AKR1C1, AKR1C2, ASPN, ATF3, BAD, CCL20, CCNB1, CFB, COL15A1, COL3A1, CTSK, CXCL5, DDIT4, EGFL6, EPB41L3, EPHX1, FBLN1, GAS1, GPX3, HERC6, HLA-DQA1, HOXA5, IFI44L, IFIT1,
IFITM1, KRT13, KRT19, LAPTM4B, LCN2, LITAF, MATN2, NR2F6, OAS1, OLFM1, PAEP, PEG3, PIK3R1, RHOBTB3, RTN2, SERPINF1, SFN, SLC24A3, SMAD3, SYNE2, TENT5A, TRA2A, TRIM14, UCP2, VAMP1,
YME1L1

Down-regulated or lower (27):
- ANPEP (alanyl aminopeptidase, membrane)
- CCN2 (cellular communication network factor 2)
- CD200 (CD200 molecule)
- CDKN2A (cyclin dependent kinase inhibitor 2A)
- ECI2 (enoyl-CoA delta isomerase 2)
- EGR3 (early growth response 3)
- ENG (endoglin)
- FOSL1 (FOS like 1, AP-1 transcription factor subunit)
- FZD7 (frizzled class receptor 7)
- HMOX1 (heme oxygenase 1)
- ITGA5 (integrin subunit alpha 5)
- MAGEA3 (MAGE family member A3)
- MAGEA6 (MAGE family member A6)
- MICAL2 (microtubule associated monooxygenase, calponin and LIM domain containing 2)
- NRN1 (neuritin 1)
- PLAGL1 (PLAG1 like zinc finger 1)
- PRSS23 (serine protease 23)
- PRSS3 (serine protease 3)
- PUF60 (poly(U) binding splicing factor 60)
- RGS4 (regulator of G protein signaling 4)
- SERPINE1 (serpin family E member 1)
- SLC35F2 (solute carrier family 35 member F2)
- STK17A (serine/threonine kinase 17a)
- TFF3 (trefoil factor 3)
- TGFBI (transforming growth factor beta induced)
- VDAC1 (voltage dependent anion channel 1)
- XBP1 (X-box binding protein 1)

Gene set: LJP007 HA1E 24H-HG-9-91-01-1.11
